Organism: Homo sapiens
Source: Harmonizome dataset CMAP Signatures of Differentially Expressed Genes for Small Molecules
Set type: small molecule perturbation
Association: gene-small molecule associations by differential expression of gene following small molecule perturbation
Measurement: gene expression by microarray

Increased expression (100):
ONECUT2, TBC1D2B, PLCE1, PDE4DIP, RPS3A, ADAP1, TFPI2, PVR, FHL1, PPFIA3, PTGES, RO60, ALPK1, NEBL, ADAM19, USP27X, HIPK2, VIPR2, PLXNA1, ZCCHC14, SPAG8, TTBK2, CXCL8, PPP2R2B, LTC4S,
ALOX5, MYO1E, GUK1, NAG18, IQSEC2, SLAMF7, CDKL1, VEGFA, ST3GAL4, ANKRD13C-DT, ZNF350, FAM174B, SH3BP2, DZANK1, TCL6, SSX1, SLC6A9, SBNO2, CFD, TIMM8A, TMC5, TSPYL2, STC1, OPA3, SNAPC5,
KIR2DS1, CORT, PLD2, CCKAR, USP36, WDTC1, PTPN14, SIX3, NIPAL2, SPRR1A, TBC1D8, GNA14, KIAA0319L, BBS9, RTN2, HMGCS1, CDH8, PEX5, RGS12, ARMCX4, VAX2, MZF1, HK2, PSEN2, BTN2A2,
BMP2K, BTF3P12, SLC7A1, TTC33, LSS, TMEM212, CLCN5, HMOX1, AKR1C1, HLA-J, SERPINB9, FBXL2, MTMR3, ATP11A, FOSL2, UBE3A, SLC25A16, HOXB7, APBA3, IGFBP5, CDC14B, SPTLC3, BHLHE40, PARVB, GTF2A1

Decreased expression (97):
SMARCD1, ABHD18, CISH, ZNF787, PRMT7, CHST12, ZSCAN26, HEY2, DNAJC24, BCCIP, HAUS6, XRCC3, ZNF492, PRKAB2, ECHDC3, ESRP2, BBC3, CD151, FER, SLC27A6, KATNIP, IFNGR2, DGKE, WDR76, HDAC4,
LRRC61, PYCR3, CRY2, POLR1HASP, SGMS1, SLC26A6, PHC1, PLA2G10, DCUN1D2, RAC3, C6orf47, SPINK4, ZNF324, PCDHA6, ENTPD7, MAP3K1, ADM, NDE1, CRABP1, PODXL2, ZNF35, MFSD11, SYCP2, IMPA1, IFT81,
LINC00115, MC1R, OSGEPL1, GIT1, SNX15, DNAJC22, FBXW12, BCL11B, SLC25A22, SLC20A2, MRNIP, RPAP1, CHML, EGLN3, CRYBB2P1, PDLIM2, ABCC6, DIP2A, PGAP1, ELOVL4, DAPP1, RHPN1-AS1, RFTN1, PPAN, NECTIN3,
ACADSB, NUS1P3, TTC23, QSOX1, PTPRU, SCAI, CTDP1, ERF, ETAA1, GMEB1, FBXL4, NAGPA, VPS11, PARD6A, FRAT1, TRIM5, ZBTB24, GRTP1, SMG1, PRR7, ZNF586, XKR8

Gene list: nordihydroguaiaretic acid-1003
